Organism: Homo sapiens
Source: CM4AI KOLF21J CRISPRi Gene Perturbation Atlas, Harmonizome

Up-regulated genes (259):
C5AR2, CLIP4, RASL10A, MINAR2, SDR9C7, SCN2A, GOLGA7B, HYAL1, C13orf46, CD86, CCDC178, ZNG1C, SLFN12L, CXorf58, XKR8, NXPH4, ZNF99, LY6G5C, SIM2, ZEB2, C16orf86, SPATA46, CFHR2, EIF3CL, STEAP4,
DES, RGS4, LRCOL1, GFY, MESP1, SLA, PWWP2A, DAB2IP, LRRC46, TBL3, COL23A1, POLR3H, ZPBP, ZKSCAN7, ROPN1B, C16orf54, FREM1, TTC29, CCDC13, SFTPB, TM6SF2, OXCT2, STK4, ABCA10, GCOM1,
AHNAK2, DNAI2, BHLHE40, TMEM204, SHC4, TNNT2, CHAD, PCDHAC1, CD1C, SPMIP1, ARHGAP24, CLIC2, MAT1A, MZB1, FNDC11, PAK4, TRHDE, C11orf42, NFIX, GP1BB, FXYD3, DHRS1, ACAA1, UBB, TMEM139,
RNF17, LRRN4CL, OTOA, NBPF20, SAP25, UBC, CMTM5, PTGDR, REEP6, FAM240A, ACSL5, FRG2C, LAMA4, COX6A2, ELP6, MRGPRX3, MORC1, PGR, MYH8, CERKL, SSTR3, H3C3, S100Z, CXCL16, SLC25A5,
NMUR1, TTLL10, RASGRP3, TMEM14B, PGLYRP1, AKNAD1, FHIT, NFE2, DENND6B, ZNF385B, TPPP3, PCDHGA7, PHETA1, CACNA1F, STKLD1, ACSS1, PAX3, LGALS9, AXDND1, IP6K3, GATA6, NPB, FSD2, TSSK4, KASH5,
KCTD4, FMO4, ROBO3, SMPD3, TMPPE, TMEM255A, KIAA0930, CALY, CYP26A1, SHISA8, P2RY4, GPR137C, RPRML, SLC2A7, NFAM1, CASS4, ATG7, HAMP, OR56A3, CFAP299, ARSA, LHX1, LOXL3, CUBN, TOMM20L,
NHLRC1, NMBR, GALP, KRTAP2-3, GRIK5, TFE3, TMX1, PRRT1, RASSF5, DOC2B, PLPP1, SLC6A3, TSPAN1, ZNF786, OR2A42, POF1B, PCDHB10, KLF1, FSCN3, XKRX, SPRR2F, LCOR, PCDHA5, PIBF1, UFSP1,
C4orf17, GTF2A2, CD80, IRAG2, CHRNB3, ABCA2, BHLHA15, SERPINB8, PLLP, OCSTAMP, DACT3, LAPTM5, RNASE11, TLR4, GABRA4, NR4A3, APOA5, MEIS2, RASGRF1, CFAP65, OR4D1, DENND2B, EXD1, SIAH3, SLC46A3,
ITGBL1, FAM177B, DEFB131B, PCDHA2, SMIM43, HILPDA, SLC6A20, IRF5, SCEL, MAGEA4, PROZ, C3orf80, VMAC, CELF6, FOXR1, KCNK4, BTG4, AP2B1, ZNF524, RNASE4, TUBA4B, ARHGAP27, PCDHGB3, SYP, SPMAP1,
ITGA10, FAM151A, CASP10, IL1R1, GJA9, CRYGS, CFAP126, SORCS1, CPNE5, RUNX3, SLC11A1, ASCL2, RHOBTB1, PRM2, PYY, ZCCHC12, NAT2, CD83, ZNF208, MT1M, ALDH8A1, CSGALNACT1, SUMO2, CFAP119, TMEM88,
TMEM151A, LRRC32, NOP9, ALOX5, GRP, CARD9, CXCR2, CORO6, CTSO

Silenced gene: SYNRG
